Organism: Homo sapiens
Source: Enrichr library Drug Perturbations from GEO
Set type: genes differentially expressed after treatment with a drug or compound
Resource: http://www.ncbi.nlm.nih.gov/geo/

Up-regulated or higher (289):
ACADVL, ACTB, ACTG1, ADAM15, AMY1C, APOE, ARF4, ARPC3, ATIC, ATP5F1A, ATP5F1B, ATP5F1C, ATP6AP1, ATP6V1B2, ATP6V1E1, BLOC1S1, BRAT1, BRK1, C9orf152, CALM1, CAP1, CAT, CCNO, CD24, CD2BP2,
CD81, CDC42EP4, CDH1, CHCHD2, CHP1, CIRBP, CKMT1A, CLDN3, CLIC3, CMAS, CNDP2, COMMD3, COMMD7, COPA, COPZ1, CORO1B, COX5B, COX6A1, COX6B1, COX7C, COX8A, CPNE3, CRABP2, CREG1, CRIP1,
CRIP2, CSK, CTSD, CYB5A, DAP3, DARS1, DAZAP2, DBI, DCXR, DDAH2, DECR1, DHRS7, DNAJB11, DNAJC7, DSTN, DUSP23, DYNLRB1, ECH1, EDN1, EEF1A1, EEF2, EIF2B2, EIF3D, ELF5, ELL3,
ELOB, EMC7, EML3, ERBB2, ESR1, ETFA, FAM174B, FASN, FAU, FBP1, FLJ43681, GAGE12H, GAGE12J, GAGE5, GALK1, GARS1, GATA3, GLUD1, GNAI2, GNG11, GNS, GOLGA3, GPRC5C, GPX4, GSE1,
H2AC18, H2AC19, H2AC20, H2AJ, H3-3A, HEBP2, HIGD2A, HLA-DMA, HMG20B, HSPB1, IARS2, IER3, IMP3, IRF2BPL, IRX3, IST1, JMJD8, JTB, KCTD3, KDM5B, LAMA5, LAMTOR5, LASP1, LGALS1, LRATD2,
LRP10, LY6E, MAGED1, MAN1B1, MCCC1, MDH1, MDH2, MGST3, MICOS13, MIMS2, MRFAP1, MRPL51, MSRB1, MT1F, MUC1, MXD4, MYG1, MYL6, NAXD, NCOA4, NDUFAB1, NDUFB10, NDUFB11, NDUFB2, NDUFB3,
NDUFS4, NDUFS5, NDUFS8, NFKBIA, NHERF1, NIBAN2, NOP53, NQO1, NUCB1, OCEL1, P4HB, PAFAH1B3, PAQR4, PDCD6, PDXDC1, PFDN5, PHPT1, PIEZO1, PIGY, PITX1, PNPO, POLR2G, POLR2H, PPIAL4A, PPP2R1A,
PPT1, PRCP, PRDX6, PRICKLE4, PRR13, PRSS8, PSMA5, PSMB1, PSMB5, PSMB7, PSMC5, PTTG1IP, RAB11FIP1, RAB25, RAB5C, RAB7A, RABEPK, RACK1, RBIS, RBX1, RHBDD2, RHOA, RHOB, RHOC, RHOD,
RNA28S5, RNASET2, RNF7, RPL10A, RPL11, RPL13AP3, RPL15, RPL18, RPL18A, RPL19P12, RPL23, RPL27A, RPL30, RPL35A, RPL38, RPL4, RPL41, RPL7A, RPL8, RPLP0, RPLP2, RPS11, RPS12, RPS13, RPS17,
RPS19, RPS27, RPS3A, RPS8, RPS9, RPSAP9, RPUSD4, RUSF1, S100A16, SCAND1, SCD, SCYL1, SEC61B, SEPHS2, SERPINA6, SGSM2, SIDT2, SIPA1, SLC25A6, SLC44A2, SLC61A1, SLC66A3, SLIRP, SMS, SOD1,
SOX13, SPCS1, SPDEF, SPINT2, SQSTM1, SRARP, SRP14, STRA13, SUOX, TACSTD2, TBCA, TCF25, TGFB3, TMBIM4, TMC6, TMED9, TMEM120A, TMEM134, TMEM141, TMSB10, TOB1, TOMM6, TPT1, TRIL, TSPO,
TUFM, TXNDC17, UBE2E2, URM1, VAMP8, VDAC1, VPS29, WWC1, WWC3, XBP1, YTHDF1, ZBTB42, ZDHHC7, ZFAND5

Down-regulated or lower (311):
ABHD17C, ACLY, ACOT4, ADM, AGR2, AKR1D1, AKR7A2, ALDH9A1, ALDOC, ANP32B, ANXA2P2, AP2S1, ARPC1A, ASPM, ATP5F1EP2, ATP5MC1, ATP5MF, AURKA, BAMBI, BCYRN1, BRD2, BST2, BTG1, CA12, CALM3,
CAP2, CCDC6, CCNB2, CCND1, CCNF, CCR6, CDAN1, CDC20, CDC25B, CDCA5, CDR2L, CENPB, CERS2, CFL1, CGN, CIB1, CISD1, CKS1B, CKS2, CLDN1, CLPTM1L, CMC2, CNN3, COA3, COMT,
COX17, COX4I1, COX6C, COXFA4, CS, CSE1L, CSRP1, CST3, CYB5B, CYC1, CYFIP2, DCP2, DCTPP1, DDX39A, DERA, DNAJC8, DNMT1, DPYSL2, DYNC2I2, E2F2, EBP, ECT2, EEF1A2, EFHD1, EGLN2,
EIF4A2, EIF6, ENO1, EPN1, ERP29, ESYT1, EZR, FAF2, FARSB, FEN1, FJX1, FLNB, FN3KRP, FOXRED1, FZD4, GAGE12F, GGCT, GINS2, GJC1, GLG1, GLO1, GLRX5, GNPDA1, GOT2, GSTM3,
H2AZ1, H4C3, HDGF, HINT1, HNRNPUL2, HSBP1, HSD17B7, IDH2, IFT38, IGFBP5, IL18, INHBB, KANSL3, KIF20A, KIF22, KIFC1, KLHDC3, KRT80, KRTCAP2, LAIR1, LAMP1, LDHA, LMNB2, LMO4, LOC728554,
LOC729603, LRRC74BNL, LSM2, LSM3, MACROH2A1, MACROH2A2, MANF, MAP3K1, MAP6D1, MAT2A, MCM2, MCM3, MCM4, MCM6, MCM7, MGP, MIF, MRPL37, MSH3, MSH6, MTA2, MYH9, MYL12B, NBDY, NDUFA1,
NDUFA2, NDUFA8, NDUFB5, NDUFB7, NELFCD, NFIB, NME1, NME4, NPM3, NUDC, NUDT1, NUP85, NUPR1, NUSAP1, OAZ1, OLFML3, ORC6, PARL, PARP1, PAXX, PCLAF, PCNT, PDCD7, PET100, PFN1,
PHGDH, PIP, PLOD1, PNPT1, POC1A, POLA2, POLE3, POM121C, PPM1G, PPME1, PRC1, PRDX4, PRPSAP1, PRXL2A, PSMB3, PSMD8, PTTG1, PTTG3P, PUF60, RAB32, RAC1, RAMP2-AS1, RAN, RANBP1, RANGAP1,
RBM14, RBM22, REEP5, RFC4, RMI2, RN7SL1, RNA18S5, RNA5S9, RNU6-1, RNU6-15P, ROCK2, ROMO1, RPA3, RPL13AP20, RPL24, RPL27, RPL3, RPL36, RPS10, RPS16, RPS18, RPS2, RPS20, RPS24, RPS25,
RPS27A, RPS29, RPS3, RPSA, RRM1, RUSC1, S100A10, S100A11, S100A6, SAC3D1, SAE1, SARAF, SARNP, SDHAF2, SEC61A1, SELENOM, SF3B4, SH3GLB2, SIVA1, SLC16A12, SLC25A5, SLC5A6, SLC75A1, SLC7A5, SLC7A5P2,
SNHG6, SNRPA1, SNRPF, SNRPG, SOD3, SRPRB, SRRT, SRSF1, SRSF2, SSU72, STT3A, SUMF2, SUN2, TACC3, TCAF1, TENM3, TFAM, TFRC, THOC7, TIMELESS, TK1, TMBIM6, TMCO1, TMED2, TMED3,
TMEM106C, TMEM238, TMEM256, TMEM258, TMEM268, TMEM97, TMSB4X, TNFRSF12A, TOMM7, TOP2A, TP53I3, TRIP13, TSR2, TUBA1A, TUBA1B, TUBA1C, TUBB, TUBB4B, TYMS, UBAC1, UBB, UBC, UBE2C, UBE2T, UQCC2,
UQCRC1, VDAC3, VEGFB, VKORC1, WDR18, WFS1, XPNPEP3, XYLT2, YWHAH, ZNF674, ZNF876P

Gene list: Telapristone Acetate 9806190 human GSE67561 sample 3695
Study: GSE67561
